# PTK2 knockdown 96h HT29

Organism: Homo sapiens
Source: Enrichr library L1000 Kinase and GPCR Perturbations
Set type: genes differentially expressed after knockdown, knockout, mutation or overexpression of the named gene
Resource: https://clue.io/

Up-regulated or higher (300):
AARS1, ACHE, ACOXL, ADAM2, ADAM22, ADAMTS20, ADAMTSL2, ADARB2, ADGRV1, ADRA1A, AGAP2, AGBL3, AKIRIN2-AS1, ALDOC, AMELX, ANKS1B, AP4E1, ASIC3, ASTN1, ATF7, ATG13, ATP1B4, ATP2B3, BCO1, BMP6,
BPESC1, BPNT1, BRAP, BTBD7, BTC, C19orf73, C22orf46P, C5AR2, CACNG4, CCDC144A, CCL16, CCT8L2, CD2BP2, CDH20, CDY1, CEBPA, CEP63, CERNA1, CFAP43, CFAP68, CIRSR, CLCN7, CLEC4E, CRYGC, CTAGE1,
CTAGE11P, CTSD, CYLC1, CYLC2, DBT, DCAF8, DDX4, DIAPH3, DKFZP434C153, DMC1, EEF1A1, ELOA2, EPB41L5, EPHA5, ERGIC3, ERP44, FAM13C, FAM182B, FCGR1A, FETUB, FGF18, FLJ13224, FXYD7, GABARAPL3, GAD2,
GAN, GLRA3, GNGT1, GOLGA1, GON4L, GP6, GPLD1, GPR32, GPR75, GPX5, GRIK4, GRM5, GRM7, GRTP1, GTPBP10, GUCY1A2, H2AC15, HBP1, HES2, HNF1A, HPS1, HRH4, HSD17B14, HTR7, HTR7P1,
HUWE1, ID2B, IFNA2, IFNA8, INPP5K, IRGC, ITFG2, JPH2, KCNA4, KDM4D, KDM8, KIF24, KIF25-AS1, KNL1, KRT3, LATS1, LDHAL6B, LINC00837, LINC01558, LMAN2, LOC100127886, LOC100130331, LOC100130354, LOC100505960, LY6G6E,
MAGEB3, MAGEB4, MAP1A, MAP1LC3B, MBD2, MBL1P, MC5R, MCM3AP, MGAT3, MGC13053, MMP16, MMP20, MORC1, MROH9, MTMR8, MTRF1L, MYCT1, MYF5, MYH14, NAG18, NDUFAF5, NDUFAF7, NEU2, NLGN3, NPAS1,
NR2C2, NSUN7, NYX, OCLM, OR10H2, OR2B2, OR2J2, OR2W1, OR3A2, OR7E19P, OR7E24, OSBP2, P2RX3, PAPOLB, PCDH1, PCDH11X, PCDHGA11, PCDHGB6, PEX16, PGK2, PIK3R4, PIWIL2, PLA2R1, PPAN, PPARA,
PPEF2, PPIA, PREX2, PRKD1, PRO2012, PRPS1L1, PRX, PSORS1C1, PURG, QPCTL, R3HCC1L, RAB9BP1, RAD54L2, RAG2, RARS2, RAVER2, RBM26, RBMXL2, RECQL5, RETREG2, REXO4, RFPL1, RND2, RNF17, RPL23A,
RPL24, RPL3, RPL37, RPL7, RPL7A, RPLP1, RPS20, RPS24, RPS2P45, RPS4X, SBSPON, SCN11A, SEMA3D, SERGEF, SFRP5, SHANK2, SKIL, SLC19A4P, SLC24A1, SLC25A30, SLC25A31, SLC25A4, SLC30A4, SLC30A5, SLCO1A2,
SMAD6, SMAD9, SMG7-AS1, SMIM14, SMIM2, SOX1, SPACA1, SPAM1, SPIN2A, SPO11, SSTR5, STAMBPL1, SURF1, SYCE1L, SYF2, TAS2R8, TBX1, TECTA, THAP9, TIGD6, TMEM156, TMEM209, TMEM238L, TMEM94, TMOD2,
TNN, TOP3B, TPP1, TPT1, TRBV10-2, TRPC5, TUSC2, UQCRB, USH2A, USP49, USP53, VENTXP1, VHL, VPS41, WNT1, WRNIP1, XYLB, ZBTB3, ZBTB33, ZFP30, ZFTRAF1, ZHX3, ZKSCAN5, ZNF157, ZNF174,
ZNF205-AS1, ZNF214, ZNF221, ZNF225, ZNF227, ZNF234, ZNF286A, ZNF287, ZNF343, ZNF355P, ZNF391, ZNF407, ZNF440, ZNF446, ZNF471, ZNF480, ZNF484, ZNF492, ZNF550, ZNF613, ZNF780B, ZNF79, ZNF80, ZNF81, ZSCAN2

Down-regulated or lower (300):
FEV TMEM121 SCML2 DNAJC9 POLG RAB40C SH3BP2 TK1 GIT2 MRPL35 IL12RB2 GABRG3 SMARCD1 MMP27 DONSON CDC20 CPLANE2 TNFSF8 PSTPIP1 DNAJC13 KCNC4 AFF3 LRRC40 GUCA1B MAP3K14
PAXIP1 PGM1 AMELY GMNN QTGAL TTC21B STAG1 HGH1 LAIR2 SLC18A1 DOCK6 IKZF4 MPP3 FGF17 MSH3 HSPA14 ADAM8 RYK CLDN9 MC3R MED31 CDH7 KCNJ9 MCM6 PHLDB1
DHX58 GUCY1B2 RPA1 NUP188 TRAF2 MTMR1 RRAGA ADCK2 HLA-DOA DKFZP434A062 KIF18B CCKAR CDC45 KLHL36 FRS3 ARMC8 LRRC20 IFT56 ZNRF4 ZNF282 ATAD3A FGF6 PAQR4 DGKQ USP24
IL22 GHRHR NUP88 CRHR2 MAP3K13 GPR50 RNASEH2B TRIM33 COMMD10 OR12D2 MCPH1 TYMS PSMB5 ZNF710 CHAF1B CLN6 FAM193B CDC25A DCLK2 DLG5 ZBTB7C TINF2 CCSER2 H2AC4 SLC8A1
LOC730227 CXCR1 URB1 PLK4 SKIC3 LILRA5 PSME4 SAR1B ZBTB7A TOP3A RUSC1 CD300C POLR3D GNAI3 ADRB1 BAG3 KSR1 RBMS2 PIDD1 GPR65 DR1 RAD51 TIA1 GRIP2 CASP5
CCDC57 UCP3 SHPK ACKR2 AVPR2 PHLPP2 ZNF280B RIBC2 P2RX6 RDH8 CNGB3 MCFD2 OR5I1 PISD NFKB1 ITGAE MYO10 PEX1 FOXL1 RECQL4 TRD NEURL1 STMN1 DPF3 PDGFB
CASP4 KCNQ3 TLR6 CDC6 RGR E2F1 SUN1 POGZ ILF3 FEN1 RBFA MTNR1B VPS54 RBL1 AGFG2 SIGLEC7 MACF1 PCNA FOXI1 NPPA NPHP4 SCNN1G GRM1 CHRD CDC23
LILRP2 NEK11 ARR3 AGK GPRIN2 DCHS2 CHAF1A FAM184A HMGXB4 NOS1 CABIN1 PPP2R5E TRAPPC11 PRMT8 VPS13D FHL3 NECTIN1 USP34 RPL3L ANGPT4 PKMYT1 SDHB IGHG1 FBXO3 PLEKHH3
FRMD4B RGS12 MCM10 LYZL6 DTL CXCR3 CHRNE LIMK1 HERC3 SIRPB1 ANXA2P1 PRORP NUP205 CD226 ZCCHC4 RBM25 ELOVL6 RASA1 BIRC5 TK2 GNL3LP1 TAPT1 TAFAZZIN CENPO MTF1
NCAPH2 ELF2 TGFA PACC1 CA5A DENND6B IL3 MRPS16 KLK15 SLC2A4RG TES ROCK2 RAD54L PHF2 HOXA3 FASLG IPO5 SLC35A1 TRIM46 PRRG4 PPP2R5A SH2D3C TUBA4B NUP54 RANBP17
GNAT3 PLSCR1 NT5M NCR1 NUMB GPATCH4 MCM3 KRT18 ARID3B BRF1 PCDHA5 PTK2 GPR45 ERICH1 TBC1D1 PKN2 OR2F1 CDKL5 LMX1B SYT12 RALGAPA1 MON2 ADAM20 VPS45 KITLG
KDM4C TOR1AIP1 DCLRE1B BLTP1 IKBKG METTL5 SCAND2P COPS4 YWHAH-AS1 TFAP4 SRF CIAO1 TRIM14 PCBD1 YTHDC2 TUBA8 TBX6 SYDE1 FANCA MTHFR VWA7 MOS MTNR1A EFR3B MCM5
